Organism: Homo sapiens
Source: Harmonizome dataset CMAP Signatures of Differentially Expressed Genes for Small Molecules
Set type: small molecule perturbation
Association: gene-small molecule associations by differential expression of gene following small molecule perturbation
Measurement: gene expression by microarray

Increased expression (100):
- ABCA3 (ATP binding cassette subfamily A member 3)
- ABCB6 (ATP binding cassette subfamily B member 6 (LAN blood group))
- ALDOB (aldolase, fructose-bisphosphate B)
- AMDHD2 (amidohydrolase domain containing 2)
- ANKRD26 (ankyrin repeat domain 26)
- APC (APC regulator of Wnt signaling pathway)
- ARTN (artemin)
- ATP6V0A2 (ATPase H+ transporting V0 subunit a2)
- BAGE (B melanoma antigen)
- C22orf46P (chromosome 22 open reading frame 46, pseudogene)
- C8ORF60
- CAMK2B (calcium/calmodulin dependent protein kinase II beta)
- CATSPERZ (catsper channel auxiliary subunit zeta)
- CCNT2 (cyclin T2)
- CFLAR (CASP8 and FADD like apoptosis regulator)
- CGREF1 (cell growth regulator with EF-hand domain 1)
- CNGB3 (cyclic nucleotide gated channel subunit beta 3)
- CPA1 (carboxypeptidase A1)
- CRMP1 (collapsin response mediator protein 1)
- CRYBB2P1 (crystallin beta B2 pseudogene 1)
- DCAF8 (DDB1 and CUL4 associated factor 8)
- DIAPH2 (diaphanous related formin 2)
- DRC4 (dynein regulatory complex subunit 4)
- EHBP1L1 (EH domain binding protein 1 like 1)
- ELMO2 (engulfment and cell motility 2)
- FGFR1 (fibroblast growth factor receptor 1)
- FGL1 (fibrinogen like 1)
- FNDC3A (fibronectin type III domain containing 3A)
- GMEB1 (glucocorticoid modulatory element binding protein 1)
- GNG3 (G protein subunit gamma 3)
- GNG4 (G protein subunit gamma 4)
- GSTCD (glutathione S-transferase C-terminal domain containing)
- HIC2 (HIC ZBTB transcriptional repressor 2)
- HOXC10 (homeobox C10)
- ITGA2B (integrin subunit alpha 2b)
- ITPR2 (inositol 1,4,5-trisphosphate receptor type 2)
- KCNMA1 (potassium calcium-activated channel subfamily M alpha 1)
- KCTD13 (potassium channel tetramerization domain containing 13)
- KLF13 (KLF transcription factor 13)
- KRT19P2 (keratin 19 pseudogene 2)
- LPAR2 (lysophosphatidic acid receptor 2)
- MAN2A2 (mannosidase alpha class 2A member 2)
- MCTP2 (multiple C2 and transmembrane domain containing 2)
- MEF2D (myocyte enhancer factor 2D)
- MGAT3 (beta-1,4-mannosyl-glycoprotein 4-beta-N-acetylglucosaminyltransferase)
- MTM1 (myotubularin 1)
- MYH14 (myosin heavy chain 14)
- MYOF (myoferlin)
- NEK1 (NIMA related kinase 1)
- NEUROD1 (neuronal differentiation 1)
- NFATC4 (nuclear factor of activated T cells 4)
- NPTXR (neuronal pentraxin receptor)
- NRP2 (neuropilin 2)
- OGFR (opioid growth factor receptor)
- P2RY6 (pyrimidinergic receptor P2Y6)
- PBXIP1 (PBX homeobox interacting protein 1)
- PEX5L (peroxisomal biogenesis factor 5 like)
- PHC1 (polyhomeotic homolog 1)
- PHKG1 (phosphorylase kinase catalytic subunit gamma 1)
- PLSCR2 (phospholipid scramblase 2)
- PMEL (premelanosome protein)
- PNMA8A (PNMA family member 8A)
- PPIL2 (peptidylprolyl isomerase like 2)
- PRB1 (proline rich protein BstNI subfamily 1)
- RAPGEF2 (Rap guanine nucleotide exchange factor 2)
- RASSF4 (Ras association domain family member 4)
- RBPMS (RNA binding protein, mRNA processing factor)
- REEP1 (receptor accessory protein 1)
- RPL10 (ribosomal protein L10)
- SAMD4A (sterile alpha motif domain containing 4A)
- SCAMP1 (secretory carrier membrane protein 1)
- SEMA4D (semaphorin 4D)
- SGSM3 (small G protein signaling modulator 3)
- SLC23A2 (solute carrier family 23 member 2)
- SLC5A2 (solute carrier family 5 member 2)
- SLC67A1 (solute carrier family 67 member 1)
- SOS2 (SOS Ras/Rho guanine nucleotide exchange factor 2)
- STS (steroid sulfatase)
- TBC1D30 (TBC1 domain family member 30)
- TBL1Y (transducin beta like 1 Y-linked)
- TBX10 (T-box transcription factor 10)
- TFCP2L1 (transcription factor CP2 like 1)
- TMCC1 (transmembrane and coiled-coil domain family 1)
- TNFRSF10B (TNF receptor superfamily member 10b)
- TNFSF4 (TNF superfamily member 4)
- TPM1 (tropomyosin 1)
- TPST2 (tyrosylprotein sulfotransferase 2)
- TRMO (tRNA methyltransferase O)
- TRMT2A (tRNA methyltransferase 2A)
- TSKU (tsukushi, small leucine rich proteoglycan)
- TUBA4B (tubulin alpha 4b)
- UPF3A (UPF3A regulator of nonsense mediated mRNA decay)
- WDFY3 (WD repeat and FYVE domain containing 3)
- WDR25 (WD repeat domain 25)
- WIPF1 (WAS/WASL interacting protein family member 1)
- YY1 (YY1 transcription factor)
- ZNF214 (zinc finger protein 214)
- ZNF324 (zinc finger protein 324)
- ZNF614 (zinc finger protein 614)
- ZNF688 (zinc finger protein 688)

Decreased expression (97):
- FAM193B (family with sequence similarity 193 member B)
- SAMD9 (sterile alpha motif domain containing 9)
- STBD1 (starch binding domain 1)
- KIFAP3 (kinesin associated protein 3)
- NHEJ1 (non-homologous end joining factor 1)
- LZTR1 (leucine zipper like post translational regulator 1)
- BNC2 (basonuclin zinc finger protein 2)
- DOCK1 (dedicator of cytokinesis 1)
- ECI1 (enoyl-CoA delta isomerase 1)
- SNTA1 (syntrophin alpha 1)
- ABTB2 (ankyrin repeat and BTB domain containing 2)
- SMU1 (SMU1 DNA replication regulator and spliceosomal factor)
- HIRA (histone cell cycle regulator)
- PLCD1 (phospholipase C delta 1)
- H1-6 (H1.6 linker histone, cluster member)
- CYP27A1 (cytochrome P450 family 27 subfamily A member 1)
- NBAS (NBAS subunit of NRZ tethering complex)
- LRFN3 (leucine rich repeat and fibronectin type III domain containing 3)
- UROS (uroporphyrinogen III synthase)
- OR7E47P (olfactory receptor family 7 subfamily E member 47 pseudogene)
- SLC38A10 (solute carrier family 38 member 10)
- NECTIN2 (nectin cell adhesion molecule 2)
- GPS2 (G protein pathway suppressor 2)
- ZNF652 (zinc finger protein 652)
- PIP5K1C (phosphatidylinositol-4-phosphate 5-kinase type 1 gamma)
- TRAPPC6A (trafficking protein particle complex subunit 6A)
- PTK6 (protein tyrosine kinase 6)
- POLR2J2 (RNA polymerase II subunit J2)
- ARMC7 (armadillo repeat containing 7)
- GINS4 (GINS complex subunit 4)
- VPS35L (VPS35 endosomal protein sorting factor like)
- HMOX1 (heme oxygenase 1)
- ZKSCAN3 (zinc finger with KRAB and SCAN domains 3)
- ZNF8 (zinc finger protein 8)
- CPEB1 (cytoplasmic polyadenylation element binding protein 1)
- HYAL3 (hyaluronidase 3)
- COPG1 (coat protein complex I subunit gamma 1)
- ZNF331 (zinc finger protein 331)
- DNAJC22 (DnaJ heat shock protein family (Hsp40) member C22)
- PAN2 (poly(A) specific ribonuclease subunit PAN2)
- FPGS (folylpolyglutamate synthase)
- PACS1 (phosphofurin acidic cluster sorting protein 1)
- KCTD7 (potassium channel tetramerization domain containing 7)
- PLEKHO2 (pleckstrin homology domain containing O2)
- OLFML2A (olfactomedin like 2A)
- PDIA3 (protein disulfide isomerase family A member 3)
- SREK1IP1 (SREK1 interacting protein 1)
- H2BC4 (H2B clustered histone 4)
- ITM2C (integral membrane protein 2C)
- E2F1 (E2F transcription factor 1)
- GNB1L (G protein subunit beta 1 like)
- PHACTR4 (phosphatase and actin regulator 4)
- PRR15L (proline rich 15 like)
- HERC6 (HECT and RLD domain containing E3 ubiquitin protein ligase family member 6)
- AGPAT3 (1-acylglycerol-3-phosphate O-acyltransferase 3)
- VASP (vasodilator stimulated phosphoprotein)
- IRF6 (interferon regulatory factor 6)
- WDR46 (WD repeat domain 46)
- KLF2 (KLF transcription factor 2)
- HLX (H2.0 like homeobox)
- CRABP2 (cellular retinoic acid binding protein 2)
- PRRG4 (proline rich and Gla domain 4)
- H2BC6 (H2B clustered histone 6)
- RPH3AL (rabphilin 3A like (without C2 domains))
- RASSF8 (Ras association domain family member 8)
- SLC4A1AP (solute carrier family 4 member 1 adaptor protein)
- CDK5RAP2 (CDK5 regulatory subunit associated protein 2)
- OGFRL1 (opioid growth factor receptor like 1)
- PCSK7 (proprotein convertase subtilisin/kexin type 7)
- RNPEPL1 (arginyl aminopeptidase like 1)
- CNPY3 (canopy FGF signaling regulator 3)
- FAM53B (family with sequence similarity 53 member B)
- PKN1 (protein kinase N1)
- MYLK (myosin light chain kinase)
- LONRF3 (LON peptidase N-terminal domain and ring finger 3)
- RBM42 (RNA binding motif protein 42)
- GPRASP3 (G protein-coupled receptor associated sorting protein family member 3)
- DPM2 (dolichyl-phosphate mannosyltransferase subunit 2, regulatory)
- SLC27A3 (solute carrier family 27 member 3)
- ZNF264 (zinc finger protein 264)
- STAC (SH3 and cysteine rich domain)
- EDC3 (enhancer of mRNA decapping 3)
- SLC36A1 (solute carrier family 36 member 1)
- SUZ12P1 (SUZ12 pseudogene 1)
- RHBDF2 (rhomboid 5 homolog 2)
- MAP3K2 (mitogen-activated protein kinase kinase kinase 2)
- HDHD3 (haloacid dehalogenase like hydrolase domain containing 3)
- PLEKHA6 (pleckstrin homology domain containing A6)
- CTSO (cathepsin O)
- RNF126P1 (ring finger protein 126 pseudogene 1)
- LPAR6 (lysophosphatidic acid receptor 6)
- XRCC2 (X-ray repair cross complementing 2)
- H2AC18 (H2A clustered histone 18)
- ALS2CL (ALS2 C-terminal like)
- HSD17B14 (hydroxysteroid 17-beta dehydrogenase 14)
- PPP1R9A (protein phosphatase 1 regulatory subunit 9A)
- IL17RB (interleukin 17 receptor B)

Gene list: suxibuzone-5806
